A549 FASUDIL 100NM 72H
Homo sapiens, Enrichr library Sciplex Drug Perturbation Signatures 2025

Set type: genes differentially expressed after treatment with a drug or compound
Resource: https://jaspar.elixir.no/

Up-regulated or higher (500):
USP36, SHLD2, ARHGAP26, SH3KBP1, ANAPC10, SRP68, ATG14, AP1G1, SHROOM3, ORAI2, RBM39, TRAPPC9, TNFRSF10D, PREPL, PAPPA, NBEA, CDC42SE2, RHPN2, ARPC1B, GLS2, LPGAT1, CREB1, DNAAF9, NT5C2, CNNM2,
TOGARAM1, NDUFS1, RC3H2, SMAD3, PCSK5, STAT5B, CPEB2, ANKRD28, TAOK3, MED29, LRP6, PRKCA, CAMKMT, IGSF11, B4GALT1, PARP4, PAPSS2, OSBP, TCP11L2, PHLPP1, MTHFD1L, ANXA13, PCNX2, HEATR5A, NEDD4,
PTBP3, SLMAP, EPRS1, SSH1, ILRUN, PNPLA8, MKLN1, FGA, PLCB4, PDE7A, SLC2A3, TCF12, CWC25, PPP1R12B, SKIC3, KLHL15, EHMT1, CNTNAP3, TMPRSS4, IRS2, GALNT15, TM4SF20, MUC5B, APTX, EGR1,
BBS4, ANXA3, ZNF75D, TCEAL4, RBM19, TTC17, PLCB1, LDAH, EIF3A, YWHAQ, ERRFI1, FBXW7, ZSWIM5, MAGI2, MYO1D, GCC2, LMBR1, EMP2, NMT1, ARRB1, SUMF2, PDIA3, TBC1D5, VPS53, NOSTRIN,
TRPM7, NDRG1, TNFAIP1, PYGB, HPCAL1, PHF3, PTPN12, LURAP1L, TTC39C, ETNK1, USP48, UBP1, RPS23, FBXL17, P4HA1, METAP2, SPATA6L, AOPEP, HIPK2, KDM5B, ENOSF1, TIMP2, CAPRIN2, CYP24A1, UPF3B,
FOXP1, NCOA6, BCAS3, SRGAP1, CSNK1D, CAPN2, STAT3, GPCPD1, APP, SPRED2, TACC2, CNTLN, MICU1, WWP2, IGFBP7, THSD7A, RABGAP1, ZZEF1, LLGL2, HSPA9, ERC2, BICRAL, WASF2, HPGD, XBP1,
POLR2A, RAB6A, GNPDA1, TIPARP, FRAS1, NR1D2, ZNF644, SLC35F5, VPS51, PLPP3, SEMA4B, PRKN, DIP2B, TTC28, CCDC68, NR4A1, EML4, WWC1, IFT88, SEC31A, ZNRF2, LGSN, HLCS, CSNK1G3, BCAR3,
AKAP1, MCU, LINGO2, RALGAPA2, MRTFA, GLG1, NUBPL, DOCK5, ZNF248, KLHL5, DNHD1, ELL2, RBM47, AKT3, ABCC3, CEACAM19, MAP2K5, SEPTIN6, RIOK3, HIP1, TNFRSF21, SIL1, MYO10, HORMAD1, THSD4,
CNKSR2, RPS6KA3, MYO9A, KLF6, RPS7, COQ10B, POC1B, SPPL2A, MAPK6, STT3B, PUM1, CACNA1D, AXL, ZMYND8, ALKBH5, TPM4, DSCAML1, C1RL, PRKRA, DGLUCY, PABPC1, MARK3, FBXL20, NRG1, FHIT,
GEN1, TBC1D8, MITF, ZNF618, RANBP17, BMPR1B, ENSA, STYXL1, CSTPP1, ZC3H7A, TMCC1, EFNA5, FOSB, ZBTB20, PELI2, CTBP2, MCPH1, HERC4, KDM2A, RPS4X, RAB2A, TMEM41B, MYLK, AAK1, FILIP1,
ESYT2, METTL22, SLC38A9, EAPP, MBNL1, RAP1GAP2, LTBR, PDE4B, SELENOI, MBTD1, MANBA, FGD6, PIP5K1A, DENND5B, CHN1, RBFOX3, SENP1, CPA6, MIPOL1, TPD52, CYSTM1, PPP1R9A, SLC25A37, AP2B1, VPS13B,
WSB1, TFPI, ZP3, LGR4, KIAA0319, AHI1, MORF4L1, FAM174B, PATJ, ALG13, PLOD2, OTUD5, OGA, BABAM2, ABLIM1, CP, KCNT2, ARSD, UBE3C, EZR, UNC13B, PALLD, KIF13B, PKN1, SMYD3,
OSBPL9, GNPAT, WSB2, VWA8, CIRSR, PLD5, FBXO16, UTY, ZNF346, ECHDC2, ARMH1, PLEKHH2, TMEM164, NCBP3, NPRL3, CEP95, RAB1A, MGLL, CFAP36, RAB11FIP3, OXSR1, CYRIB, SMOC1, NLK, IGF1R,
CNOT11, ZNF292, EPC1, MDM2, FMNL2, RLF, TMTC2, MUC5AC, GABARAPL1, CSGALNACT1, SELENOS, ZMAT4, PELI1, RIN2, LRRFIP2, TNFRSF10B, AK3, SKIL, CD99L2, ZNF280D, ENDOV, FAM168B, UBE2H, CASP9, STK17A,
WWC3, PIBF1, RBM23, ZCCHC7, GDNF, GBE1, PLEKHB2, FOSL1, ACYP2, TBCK, DUSP5, FAM13A, SVIL, DKK1, SSBP2, TMC5, CNTNAP3B, GSK3B, JUN, MYO5C, CTTNBP2NL, FN1, GPRC5A, FAM177A1, MYOF,
VPS36, NAMPT, DCDC2, UACA, ATXN3, PDZD8, CBX5, TANK, RALGPS2, ABCC4, TPCN1, CA12, ZHX2, CLMN, CLSTN1, LPP, CEP350, EHBP1, VCAN, ANKRD44, RNF19A, ATP6V0A1, HNRNPC, ZNF207, ARIH1,
EGLN1, BNIP3L, RABGAP1L, SYAP1, ATXN10, TENM3, ANXA4, ACBD3, ACOT9, HEATR5B, RBMS2, PGM2L1, NIN, FIGN, SPIDR, EXOC6B, ALCAM, MAML3, SLC39A11, EXT1, AHCYL2, ROBO1, ZER1, ITFG1, TTC19,
PKP4, PACS1, NECTIN2, ST3GAL3, SPATS2, FGB, EYA4, LIMCH1, C5, DNM1, ARF4, UFL1, VTI1A, BTBD10, SLC22A3, PCDH9, CDC37L1, PCED1B, STK38, PPP1R21, RARRES1, SNAP25, MAVS, RORA, GLIS3,
DARS1, ETHE1, GALNT10, TOR1AIP1, TMOD3, DYNC2I1, STOM, ZFYVE9, CCNJL, ANK3, PCSK6, KRCC1, P4HTM, CATSPERB, OPHN1, ST3GAL6, UBE3D, CHKA, KIF16B, FNDC3A, ETFA, OSBPL3, COG5, USP53, PTPRK,
MICU2, YWHAG, GFPT1, THOC2, TRPC4AP, PHF21A, PKN2, ARMC9, EPB41L4A, GNG12, IGFBP3, ADGRL2, RALGAPA1, SLC38A1, CDC42BPA, ZBTB35, PLAUR, HNRNPLL, STK39, YWHAZ, PDE4D, CUX1, HS6ST1, TRA2A, DDHD2

Down-regulated or lower (500):
NSMCE2, CLDN2, AAGAB, BSG, GCLM, RNF216, RAD51B, COG7, SCD, TPI1, PTPRM, KANTR, CENPF, COPS3, FLNA, MCM3AP, GTF2IRD1, MGST1, TMEM65, NUCB1, SPECC1, FYCO1, MYO18A, DSG2, MYO1B,
SLC12A2, DDX46, GLDC, DHDDS, DOCK9, TMBIM6, SEMA3C, CDK13, MYBL2, ANKS3, CHAF1A, NOC2L, EIF5B, UBA2, RPS2, PPM1G, PLEC, SRSF10, HNRNPR, ACER3, PPP1R12A, DNAJC5, ALDH1A1, LUC7L, TAF3,
TLK1, CPT1A, LARP1, RPLP2, TOP2A, NALF1, STRBP, DOCK4, ZKSCAN1, VPS13C, SLC20A2, SLC22A23, KMT2A, UBAP2, KTN1, JMJD1C, ALDH3A1, SLTM, CCDC57, ACTR2, TNFRSF1A, SNX24, SERPINA2, ASAP1, MAP3K9,
ANXA7, RCAN2, ACSL3, RPLP1, CD46, HADHA, PSMD1, CCT3, KIF18A, KMT2C, JAK1, RUVBL1, GABRB3, ATXN2, MTR, RPL37, FASN, EPHX1, S100A6, TNPO3, TUSC3, AFF1, LRIF1, CCDC88A, FAM13B,
ARHGDIA, KPNB1, HELLS, EPB41L2, LCORL, UGGT1, ADAM17, AKR1B10, SLC3A2, USP3, CCNI, WDR20, ATP5F1B, ORC5, PAFAH1B1, NUCKS1, SLC38A10, UBE2R2, ITCH, NUMB, RACK1, CKAP4, LRPAP1, IPO7, RBMX,
SMYD4, ACOX1, PDXDC1, INTS8, CEACAM6, DBF4B, LAMB1, RPS5, DCBLD2, ATP11A, WWTR1, CPLX2, XPO1, MEGF9, KMT5B, TXNRD1, RFX7, LRRFIP1, FBXW11, PLEKHA7, KNTC1, PTGS2, ADAM10, REV3L, NCOR2,
FLNB, XRCC4, PRKDC, SFTPA2, BRCA2, SPC25, PRPF8, PRR11, DUSP16, HUWE1, MRPS35, CHD8, CLPTM1, CSE1L, PARD3, POLR2L, RPRD2, CALD1, MAP4K4, ZMYM2, MYO6, PFN1, MAGI3, LRPPRC, GIT2,
SPTBN1, CAPNS1, MACF1, KMT2E, RPS29, DNPEP, NVL, COPE, SIPA1L3, PAFAH1B2, RAB10, ZNF655, CLASP1, TMSB4X, MELK, MGA, DNAJC9, DGKG, FOXK2, PRDX1, VCP, RTN3, KRT81, ARHGAP5, COX7C,
MPRIP, GAPDH, GTF2F2, CMIP, MRTFB, HINT1, ADGRE5, CCND1, ACOD1, DYRK1A, ABCC1, CD44, TOMM70, SMARCA4, PIR, DDAH1, MYO19, ATAD2, PHC3, FAT1, KIF18B, EGFR, CELSR1, NCAPD2, DNA2,
DST, MCM4, MKI67, FBXL7, ATP1A4, RBM6, NPAS2, EIF4G1, GNB1, RPS19, WDPCP, YME1L1, GSTP1, KPNA1, KRT7, NCAPG2, NAA25, PRKD1, TNRC6A, KLF13, DIAPH3, TAX1BP1, UBTF, KRT18, UBE2N,
FTH1, RPL28, NASP, BMPR2, RPL6, KHSRP, IMMP2L, KIFC3, PDE8A, RBM15, PSMC4, KDELR1, OSBPL8, PDS5A, KRT8, CSDE1, ZBTB7A, XRCC5, CKAP5, RFWD3, MFHAS1, FNBP4, PKD1, GSR, MEGF8,
MED13, ATP1B1, CD151, RBM5, NQO1, PSMA7, FTL, EIF4E, BRCA1, PIGU, DDX56, FRMD5, AFG2A, FAF1, RNF213, MIA2, AKR1C3, MAP7, MARCKS, ANKLE2, HACD2, PDE6D, NCLN, LIMD1, HDLBP,
CNOT4, CAMK2D, SLC6A6, SRPK2, NFATC3, POGZ, GAN, CALM2, KIF21A, TPR, ATP9B, POLA1, FANCC, LMTK2, SMC3, PITPNM2, MSRB3, RPL30, AP1S3, TBCD, ENO1, PCNA, SLC25A2, PRPF40A, LMAN1,
DTL, TANGO6, SMC4, OSGIN2, DENND1A, PSMF1, ASTN2, IDH1, BOD1L1, HJURP, COX8A, CEP128, TUBA1B, UBB, RNF43, UBC, HSP90AA1, PLS1, PBX3, TXN2, HRNR, PTBP1, LCLAT1, PARN, VPS8,
FSTL4, ERC1, ATP2B1, FARP1, AGO3, EBF1, MIS18BP1, ZC3H13, ATAD5, MUSK, PRDX5, PDIA6, MLEC, SH3D19, NIPSNAP2, NAA15, BLM, DESI2, MYO5A, CENPP, NFAT5, SF3B1, CUL1, PTPRJ, WDR44,
TUBB, POTEF, RPL13A, MDN1, CHD4, HSP90B1, RPL10A, RC3H1, MYCBP2, CAVIN1, COBLL1, PRRC2B, PTMS, SCO1, EMC10, ATP6V0E1, CELF1, ANXA1, CYFIP2, HSD17B10, NRP1, RPL8, PTGES3, PRMT3, NAP1L1,
SCAI, IQGAP1, HSP90AB1, PKM, MRPS34, PPP6R3, MDFIC, EPB41L1, UBL4A, PARK7, KRT19, MTHFD1, MPG, RABL6, TFAP2A, BRIP1, NUP153, LOC112694756, FKBP5, CPSF6, TEAD1, PHAF1, HSPH1, OSBPL10, DOCK3,
HNRNPU, TBC1D4, KIF4A, VIM, CENPK, AGR2, HACD3, RPSA, SET, PDXK, HNRNPUL1, FANCD2, SUPT16H, OLA1, TPX2, ITSN1, DEAF1, S100A4, RPN2, AKR1C2, WASHC5, DNMBP, RPN1, DROSHA, CYBA,
RPL4, AK1, FANCI, VPS72, RPL12, RRBP1, LAMC1, DIAPH1, SMIM44, ATRX, EEF1D, WWOX, PDE7B, ABTB2, HDGF, NRCAM, ATP2A2, ROCK2, CEP78, S100A10, TUBA1C, ACTN4, ENAH, TRIP12, UVRAG,
MAP3K20, BRI3BP, ABHD12, HMGA1, TMTC3, CLU, NUP98, CYP20A1, RPS3, PBK, CTNNA1, GPC6, RTN4, TAF2, CLASP2, PPDPF, STARD7, PRRC2C, LRRC58, MAP4K3, PRKD2, GPS2, IGF2BP3, RBFOX2, ZWILCH
